Radicicol
Homo sapiens, Harmonizome dataset DeepCoverMOA Drug Mechanisms of Action

An antifungal macrolactone antibiotic, obtained from Diheterospora chlamydosporia and Chaetomium chiversii that inhibits protein tyrosine kinase and heat shock protein 90 (Hsp90). (Chemical Entities of Biological Interest Ontology, CHEBI_556075)

Link: https://pubchem.ncbi.nlm.nih.gov/compound/6323491
Set type: drug perturbation
Association: gene-small molecule associations by differential expression of gene following small molecule perturbation
Measurement: protein expression by mass spectrometry

High expression (96):
BAHCC1 HSPA6 SBNO2 HSPA1A ZNF175 HSPB1 CLU HMOX1 ABCB1 CNTN1 FTL BAG3 DNAJB4 ABCB4 DNAJA4 ALDH3B1 IGF1R MAP2 SERPINH1 CYP4F11 DHRS2 OSGIN1 TRIM16 SORBS1 CDKN1A
HKDC1 VSIR SQOR SRXN1 P4HA2 MICB UPRT HSPA8 DNAJB1 TJP3 PTPRD SLC2A3 NR1D2 PTPRF AKR1C2 F10 TFDP2 HSPH1 PRAF2 PDCD4 CCND3 TMLHE CAP2 HPD WSB1
TRIML2 CDKN1B PLEKHG1 HIBCH HSCB B3GNT3 DOCK11 ZNF227 PTPRS SULT1A3 SOD1 SULT1A1 TRAF7 COBL ZC3H12C CENATAC PRSS8 EPDR1 CCDC102A SMARCA1 LYPLA1 IFIT1 BCAM EID2 AASS
HIKESHI IGFBP6 GCLM TSPYL2 MRPL3 ANGPTL4 PIR ABHD4 HSPE1 CELSR3 EFCAB7 MKNK2 SCAND1 GRN PDE9A ABCB6 PBXIP1 TRIM15 IFIT3 ME1 NIBAN1

Low expression (99):
DUOX1 RRM2 PCLAF FOXM1 CCNB2 WDR76 EXO1 ESCO2 CDC20 TK1 CCNB1 STK35 CLSPN CCNA2 FOSL1 KIFC1 PARP8 TPX2 DEPDC1B RAD54B PTTG1 RPS6KB2 KIF22 MCM10 GMNN
CHEK1 EGR1 KIF18B KIF20B CDK1 KIF18A RECQL4 FAM111B HNRNPU GTSE1 DTL CEP55 KIF2C TIFA FAAP100 BUB1 FBXO5 ATAD2 DCLRE1C FANCA BRIP1 CCDC82 ESPL1 SGO2 E2F7
CDCA5 HASPIN CPAP SUV39H1 MAP4K4 DDX11 FANCG PKMYT1 RAF1 BLM NET1 ONECUT3 CDC25B COL13A1 CKAP2L XRCC3 PLK1 CENPF MIS18BP1 CDK11A MASTL HPS5 CENPQ ERCC6L2 MYBL2
ADGRF1 DCLRE1A INCENP CENPE CDC7 KBTBD4 KNL1 CHUK VDR SGK3 RAD51 TOP2A BARD1 ANLN TNFRSF6B ENTPD5 PASK FBXL6 EIF2AK3 NR1D1 ZNG1A FTSJ1 ITFG2 DCAF16
